Organism: Homo sapiens
Source: Harmonizome dataset LINCS L1000 CMAP Signatures of Differentially Expressed Genes for Small Molecules
Set type: small molecule perturbation
Association: gene-small molecule associations by differential expression of gene following small molecule perturbation
Measurement: gene expression by L1000 assay

Increased expression (161):
1060P11.3 AHNAK2 ANKRD10 ANKRD36B APOD ARMCX1 ATF4 ATP9A BCL2L2 BHLHE41 BTG1 CADM1 CANX CAPN3 CBLB CCN3 CCNB1IP1 CCPG1 CD55 CDIPT CDK12 CEBPB CHI3L1 COL11A1 COL8A2
COL9A2 COMP COX7A1 CPQ CSNK2A2 CTSK DDIT3 DIAPH2 DIP2C DNAJB2 DPP4 DUSP4 DYNLT3 EFNA1 EPN2 ETV1 FOSB GAB2 GATAD1 GLS GPNMB GREM1 GSN GULP1 H2AC6
HBP1 HDAC9 HLA-E HMOX1 ICAM1 IFRD1 IGBP1 IGF2R IL1B IPO13 IRS1 IRS2 ISG20 KCNN4 KLF5 KLHL21 KYNU LAMP2 LETMD1 LOC100272216 LOC399491 MAFF MAGEA3 MARCHF6 MET
MFAP5 MME MT1X MTMR11 MVP MXI1 N4BP2L2 NDRG1 NEAT1 NEB NFKBIA NIBAN1 NIT1 NOL3 NPC1 NPIPB3 NR4A2 NR4A3 NRN1 NT5E NUPR1 OFD1 OGT OPTN ORAI3
PARP6 PARVA PDE4DIP PDZRN3 PGGHG PIK3IP1 PKD1P1 PLXNA1 PMP22 POPDC3 PRKD1 PRUNE2 QPCT RAB29 RABGGTB RALGDS RARRES1 RELB RGS10 ROBO1 RRAGC RSL1D1 RSRP1 RUNX1T1 SAMD4A
SAT1 SATB2 SDCBP SEMA3C SERPINB1 SERPINF1 SLC1A4 SLC25A36 SLC35E2B SLC67A1 SLC7A7 SMAP1 SNHG32 SOD2 SPATA20 SPOCK1 SQSTM1 STX1A SULF1 TAF1D TPP1 TRIM2 TRPS1 TRPV2 TSC22D1
TSC22D3 VAT1 VAV3 VEGFA VEGFC VPS13B WASHC4 XYLT1 YPEL5 ZFP36 ZNF277

Decreased expression (160):
IGFBP2 PCLAF PGAM1 RBBP8 NDUFB6 RPA3 SUV39H1 SKP2 CCNE2 PPARG MAD2L1 ASF1B NCAPG RFC5 CENPF NCAPG2 CCNA2 ECI2 MCM6 CTNNAL1 ANP32E SHCBP1 AURKA ALDOC CCNF
SPARCL1 ALDH1A2 ABCC5 TPX2 SRSF7 RNASEH2A AKR1C3 PSRC1 CLU NETO2 ZWINT GINS2 CDKN3 MCM5 TIAM1 FGFR3 LRRC17 RGS2 KIF18B HLTF HSPA1A DHRS2 CCND2 VRK1 SELENOP
NUDT1 HILPDA EZH2 RBP1 FSTL1 GATM MCM2 MELK LSM3 PRPS1 S100A8 RBX1 TRIP13 NUSAP1 SNRPG PAICS ARHGDIB RAD51C OIP5 NEK2 LSM4 CDC6 EIF4E MCM4 PLAC8
AURKB KRT5 LTF FAM162A RRM2 STMN1 DEFB1 FEN1 DLGAP5 SIVA1 GLIPR1 H4C3 WT1 E2F8 CDC42 TYMS RAD51 JPT1 HDAC2 NXT1 CNN3 AQP3 MCAM TK1 PLK4
EBP TMPO LMO2 CYB5A MKI67 TMEM14A SFN SNRPB GINS1 CDK1 SKP1 MYCBP PCNA SNRNP25 RFC3 LMNB2 DKK1 TSPAN13 CDC25A PSPH PRIM1 PBK TUBG1 BIRC5 LMNB1
MYBL2 PSMD10 MCM10 HMGB2 HSPA14 PRKCB NEIL3 HMGB3 FABP5 LSM6 ASF1A YME1L1 ZFP36L1 SELENOT CSE1L KIF11 POLE2 DBF4 CKS1B ATAD2 LBR HAT1 HS3ST1 LPL RFC4
MCM3 LIG1 POLR3K EXOSC9 SPC25 BRCA1 PBX2 GMNN DTL KIF20A

Gene set: BRD-K42918627_GSK-2126458_A375_24_h_3.33_um
